# LJP006 A549 24H-OSI-027-10

Organism: Homo sapiens
Source: Enrichr library LINCS L1000 Chem Pert
Set type: genes differentially expressed after treatment with a drug or compound
Resource: https://clue.io/

Up-regulated or higher (110):
- EIF3F (eukaryotic translation initiation factor 3 subunit F)
- PLCB4 (phospholipase C beta 4)
- FOSB (FosB proto-oncogene, AP-1 transcription factor subunit)
- SPINT2 (serine peptidase inhibitor, Kunitz type 2)
- MXI1 (MAX interactor 1, dimerization protein)
- RELB (RELB proto-oncogene, NF-kB subunit)
- CCNG2 (cyclin G2)
- MNT (MAX network transcriptional repressor)
- IRS2 (insulin receptor substrate 2)
- PTCH1 (patched 1)
- ABCC3 (ATP binding cassette subfamily C member 3)
- SCAMP1 (secretory carrier membrane protein 1)
- OLFM4 (olfactomedin 4)
- IGBP1 (immunoglobulin binding protein 1)
- HLA-E (major histocompatibility complex, class I, E)
- CPM (carboxypeptidase M)
- SOD2 (superoxide dismutase 2)
- RASGRP1 (RAS guanyl releasing protein 1)
- SRPX (sushi repeat containing protein X-linked)
- CAST (calpastatin)
- MET (MET proto-oncogene, receptor tyrosine kinase)
- ITGAM (integrin subunit alpha M)
- IDS (iduronate 2-sulfatase)
- CRISP3 (cysteine rich secretory protein 3)
- P4HTM (prolyl 4-hydroxylase, transmembrane)
- CAMK2N1 (calcium/calmodulin dependent protein kinase II inhibitor 1)
- HBP1 (HMG-box transcription factor 1)
- VDAC1 (voltage dependent anion channel 1)
- TNFAIP2 (TNF alpha induced protein 2)
- DDX3Y (DEAD-box helicase 3 Y-linked)
- GOLGA8H (golgin A8 family member H)
- LTA4H (leukotriene A4 hydrolase)
- EIF5A (eukaryotic translation initiation factor 5A)
- PSAP (prosaposin)
- FBN1 (fibrillin 1)
- EGFR (epidermal growth factor receptor)
- MAFF (MAF bZIP transcription factor F)
- GALC (galactosylceramidase)
- PHF11 (PHD finger protein 11)
- CD59 (CD59 molecule (CD59 blood group))
- BHLHE41 (basic helix-loop-helix family member e41)
- VAT1 (vesicle amine transport 1)
- IGF1R (insulin like growth factor 1 receptor)
- DSP (desmoplakin)
- CRIP1 (cysteine rich protein 1)
- SPOCK1 (SPARC (osteonectin), cwcv and kazal like domains proteoglycan 1)
- VEGFC (vascular endothelial growth factor C)
- AMIGO2 (adhesion molecule with Ig like domain 2)
- NOP53 (NOP53 ribosome biogenesis factor)
- TIPARP (TCDD inducible poly(ADP-ribose) polymerase)
- HLA-B (major histocompatibility complex, class I, B)
- IMPDH2 (inosine monophosphate dehydrogenase 2)
- SNHG32 (small nucleolar RNA host gene 32)
- SNAP25 (synaptosome associated protein 25)
- MTMR11 (myotubularin related protein 11)
- EIF4B (eukaryotic translation initiation factor 4B)
- QPCT (glutaminyl-peptide cyclotransferase)
- TRAPPC6A (trafficking protein particle complex subunit 6A)
- SOX9 (SRY-box transcription factor 9)
- GSN (gelsolin)
- GRN (granulin precursor)
- MLPH (melanophilin)
- LGALS8 (galectin 8)
- OPTN (optineurin)
- PNRC1 (proline rich nuclear receptor coactivator 1)
- CD44 (CD44 molecule (IN blood group))
- GOLGA8A (golgin A8 family member A)
- CUTA (cutA divalent cation tolerance homolog)
- KLF6 (KLF transcription factor 6)
- KRT7 (keratin 7)
- SOX4 (SRY-box transcription factor 4)
- HEBP1 (heme binding protein 1)
- SERPINE1 (serpin family E member 1)
- PYCARD (PYD and CARD domain containing)
- ZNF91 (zinc finger protein 91)
- KDM5D (lysine demethylase 5D)
- LXN (latexin)
- SERPINB1 (serpin family B member 1)
- LTBP3 (latent transforming growth factor beta binding protein 3)
- EGR3 (early growth response 3)
- MAP2K5 (mitogen-activated protein kinase kinase 5)
- SPTBN1 (spectrin beta, non-erythrocytic 1)
- VWA8 (von Willebrand factor A domain containing 8)
- ID4 (inhibitor of DNA binding 4)
- LGALS3BP (galectin 3 binding protein)
- CBX7 (chromobox 7)
- IFI6 (interferon alpha inducible protein 6)
- TXNIP (thioredoxin interacting protein)
- ATP5MC2 (ATP synthase membrane subunit c locus 2)
- DUSP4 (dual specificity phosphatase 4)
- RAP1GAP (RAP1 GTPase activating protein)
- ALDH5A1 (aldehyde dehydrogenase 5 family member A1)
- LGALS3 (galectin 3)
- TNIP1 (TNFAIP3 interacting protein 1)
- SMAD3 (SMAD family member 3)
- BEX1 (brain expressed X-linked 1)
- LDOC1 (LDOC1 regulator of NFKB signaling)
- TRIB2 (tribbles pseudokinase 2)
- MAP1B (microtubule associated protein 1B)
- LETMD1 (LETM1 domain containing 1)
- TIAM1 (TIAM Rac1 associated GEF 1)
- NT5E (5'-nucleotidase ecto)
- POLR1D (RNA polymerase I and III subunit D)
- BEX3 (brain expressed X-linked 3)
- DUSP5 (dual specificity phosphatase 5)
- IKZF1 (IKAROS family zinc finger 1)
- PLPP3 (phospholipid phosphatase 3)
- IFITM1 (interferon induced transmembrane protein 1)
- GOLGA8B (golgin A8 family member B)
- PDGFC (platelet derived growth factor C)

Down-regulated or lower (117):
- GAL (galanin and GMAP prepropeptide)
- SHCBP1 (SHC binding and spindle associated 1)
- GALNT3 (polypeptide N-acetylgalactosaminyltransferase 3)
- RRM2 (ribonucleotide reductase regulatory subunit M2)
- RPA3 (replication protein A3)
- CALML4 (calmodulin like 4)
- SNRNP25 (small nuclear ribonucleoprotein U11/U12 subunit 25)
- EMP2 (epithelial membrane protein 2)
- DEPDC1 (DEP domain containing 1)
- SEC24D (SEC24 homolog D, COPII component)
- ARG2 (arginase 2)
- RAD54B (RAD54 homolog B)
- CSTA (cystatin A)
- TPX2 (TPX2 microtubule nucleation factor)
- IGL (immunoglobulin lambda locus)
- KIF20A (kinesin family member 20A)
- UBE2C (ubiquitin conjugating enzyme E2 C)
- RAB5IF (RAB5 interacting factor)
- OIP5 (Opa interacting protein 5)
- PSAT1 (phosphoserine aminotransferase 1)
- KIF18B (kinesin family member 18B)
- STEAP1 (STEAP family member 1)
- RFC5 (replication factor C subunit 5)
- CDK1 (cyclin dependent kinase 1)
- CYCS (cytochrome c, somatic)
- DSCC1 (DNA replication and sister chromatid cohesion 1)
- IGKC (immunoglobulin kappa constant)
- MAD2L1 (mitotic arrest deficient 2 like 1)
- CDC6 (cell division cycle 6)
- ECT2 (epithelial cell transforming 2)
- CDKN3 (cyclin dependent kinase inhibitor 3)
- ASPM (assembly factor for spindle microtubules)
- AK1 (adenylate kinase 1)
- HBB (hemoglobin subunit beta)
- PIR (pirin)
- NEK2 (NIMA related kinase 2)
- PSPH (phosphoserine phosphatase)
- CDCA3 (cell division cycle associated 3)
- CKS1B (CDC28 protein kinase regulatory subunit 1B)
- NAT1 (N-acetyltransferase 1)
- DHFR (dihydrofolate reductase)
- NCAPG2 (non-SMC condensin II complex subunit G2)
- PRKCB (protein kinase C beta)
- FOXM1 (forkhead box M1)
- HLA-DQA1 (major histocompatibility complex, class II, DQ alpha 1)
- MYBL2 (MYB proto-oncogene like 2)
- FEN1 (flap structure-specific endonuclease 1)
- EXO1 (exonuclease 1)
- AURKA (aurora kinase A)
- PLAC8 (placenta associated 8)
- GTSE1 (G2 and S-phase expressed 1)
- TUBG1 (tubulin gamma 1)
- CDC20 (cell division cycle 20)
- CENPA (centromere protein A)
- FKBP14 (FKBP prolyl isomerase 14)
- ABHD6 (abhydrolase domain containing 6, acylglycerol lipase)
- MARS1 (methionyl-tRNA synthetase 1)
- TFDP1 (transcription factor Dp-1)
- GINS4 (GINS complex subunit 4)
- KPNA2 (karyopherin subunit alpha 2)
- CDC25A (cell division cycle 25A)
- GINS1 (GINS complex subunit 1)
- CCNA2 (cyclin A2)
- MCM4 (minichromosome maintenance complex component 4)
- HAT1 (histone acetyltransferase 1)
- AURKB (aurora kinase B)
- MCM10 (minichromosome maintenance 10 replication initiation factor)
- PHGDH (phosphoglycerate dehydrogenase)
- BIRC5 (baculoviral IAP repeat containing 5)
- HMMR (hyaluronan mediated motility receptor)
- RFC3 (replication factor C subunit 3)
- GINS2 (GINS complex subunit 2)
- BUB1 (BUB1 mitotic checkpoint serine/threonine kinase)
- DHCR24 (24-dehydrocholesterol reductase)
- YKT6 (YKT6 vesicular SNARE protein)
- MELK (maternal embryonic leucine zipper kinase)
- CENPN (centromere protein N)
- CDK2 (cyclin dependent kinase 2)
- ZWINT (ZW10 interacting kinetochore protein)
- SNRPA1 (small nuclear ribonucleoprotein polypeptide A')
- JCHAIN (joining chain of multimeric IgA and IgM)
- POLR3K (RNA polymerase III subunit K)
- LMNB1 (lamin B1)
- NDC80 (NDC80 kinetochore complex component)
- KIF4A (kinesin family member 4A)
- TXNDC9 (thioredoxin domain containing 9)
- ASF1B (anti-silencing function 1B histone chaperone)
- SPAG5 (sperm associated antigen 5)
- BLNK (B cell linker)
- DTL (denticleless E3 ubiquitin protein ligase adapter)
- C2CD2 (C2 calcium dependent domain containing 2)
- NCAPG (non-SMC condensin I complex subunit G)
- CCND3 (cyclin D3)
- ATAD2 (ATPase family AAA domain containing 2)
- TK1 (thymidine kinase 1)
- SKP2 (S-phase kinase associated protein 2)
- RFC4 (replication factor C subunit 4)
- DDX39A (DExD-box helicase 39A)
- TIMELESS (timeless circadian regulator)
- TRIP13 (thyroid hormone receptor interactor 13)
- CEP55 (centrosomal protein 55)
- MKI67 (marker of proliferation Ki-67)
- SPC25 (SPC25 component of NDC80 kinetochore complex)
- HJURP (Holliday junction recognition protein)
- ITGAE (integrin subunit alpha E)
- BCHE (butyrylcholinesterase)
- CCNF (cyclin F)
- CENPE (centromere protein E)
- PRC1 (protein regulator of cytokinesis 1)
- IDO1 (indoleamine 2,3-dioxygenase 1)
- DLGAP5 (DLG associated protein 5)
- VRK1 (VRK serine/threonine kinase 1)
- PBK (PDZ binding kinase)
- CDC7 (cell division cycle 7)
- DHRS2 (dehydrogenase/reductase 2)
- CXCL14 (C-X-C motif chemokine ligand 14)
- NCAPH (non-SMC condensin I complex subunit H)
